Organism: Homo sapiens
Source: Enrichr library L1000 Kinase and GPCR Perturbations
Set type: genes differentially expressed after knockdown, knockout, mutation or overexpression of the named gene
Resource: https://clue.io/

Up-regulated or higher (300):
SGCD KCNJ6 BMP3 CNR2 ZFPL1 ASIC1 LCOR SLC25A4 DPY19L1P1 INF2 EXTL3 ATP11A SNCA TTC21B NFS1 KCNA4 TEX261 PEX19 IPO8 MAPK11 SPRR3 LOC157562 LMAN1 LRRN2 CDK13
NFKB2 THAP3 MFAP3L TBC1D22B ADAM10 UBE2D4 RASA3 LOC157627 PLA2R1 YTHDC2 DAPK3 ATP4B PPIEL PRO2012 DEDD SLC9D1 EPM2A CSNK1G1 MTF1 ZNF510 DSTYK AQP2 DTNB SLC22A6 SEZ6L
KLF8 CASC3 UBQLN2 PRO2964 TAOK2 ZBTB7C TRAF2 CHRNA10 DMPK FAM182A COPA GLI2 GRIN2C MYCNOS NRXN2 SRC RANBP3 OR7A17 CEP83 ZNF668 EXOC5 SHH ATP4A HSPA12A BCL2
SIRT6 CBL NTSR1 BAZ1B CTIF MYO16 CACNG2 DLGAP2 TNPO3 KMT2D TBR1 TMEM267 OR5I1 OPRD1 CRCP CDK2 SLC36A1 DGKG ARSD PCYT1B PRICKLE3 ZER1 PAQR5 NCOR2 GAL3ST4
ITPKC ROM1 FRS3 TAF6L METTL16 MAFK MED20 RPS15 U2AF2 DCC SLC6A6 SETDB1 PRPF31 RECQL5 ALDH5A1 SMAD4 ATP8B3 TCTA SIRT5 HUS1 FBXO38 CSN1S1 MZF1 TNKS SLC9A3
SLC8A2 ADPRH PRDM10 KIF17 DNAI4 DUS4L LARGE1 SLC5A2 RRAGB WNT16 OPLAH OGFOD3 RUNX1 FKRP MAST1 SFSWAP MED12 ZBTB7A JRK MAML3 PDGFB RXRB SRCAP OLIG2 RNF6
CCL2 PLPPR2 SMAD2 ZNF629 SLC22A17 TSC22D3 PRKDC STRN TUBA8 RNASEL ADCY1 POU3F1 IL19 DLGAP4 OAZ3 PCSK6 ZNF550 ARNT SLC22A13 RSU1 SEMA4F ZNF480 MAPK8IP2 STX6 FSTL4
EYA3 CEP250 ARHGEF11 KRT38 ZFP64 NLGN3 PPARA RPS7 FGF22 ACAD10 FASTKD4 STX2 KRT75 NF1 IRGQ TADA2A POTEKP GRM1 CFAP46 NONO KLHDC4 LFNG RARG HERC4 KRT33B
ELL LRRC1 LOC440792 ZNF507 NDUFAF5 INHA PLD1 TAPBP ZHX3 TAF4 REL GUCY1B2 CASR AMELY TBL2 TMEM151B TDRD7 SMG7 CFAP44 CSPP1 CEP41 TMEM132A H2BC11 ASIC2 H2AC4
RBBP9 KCNQ3 THRA EXOSC4 PCDHA3 CYTH3 NFKBIL1 SMURF1 BTN2A3P PHLPP1 KIFC3 EXTL1 TRIM17 MYH14 ST20 TAF4B LTB4R2 SLC13A3 OCRL ABCC5 CHRNE HS3ST1 REEP2 NHERF4 LZTS1
AGO4 AHCYL2 TTC22 LOC100130741 POU6F1 P2RY1 ASCL3 ESRRA LPAR3 WNT3 SMIM8 HSF1 CRYBG2 VPS37C CDK5R1 ABCB8 MARK2 SPACA9 KHDRBS1 IQSEC2 HR ADGRB1 AP3B1 LOC441601 LINC03124
TPMT MINDY2 CARD14 NCOR1 FAM131B LINC02249 PRKAR1B MED25 MECR MYO7A SLC34A1 TRBC2 CBR3 CABP5 PFDN4 ZNF24 TPSD1 EPB41L1 RELB GNB5 TRAPPC9 ACADS BMP1 SS18 DHRS12

Down-regulated or lower (300):
ABCD4, ABI2, ACKR2, ACSM1, ADARB2, ADCY8, ADGRF1, ALPK1, AMOT, ANAPC1, ANGPT4, ARHGEF12, ARHGEF15, ARHGEF17, ARR3, ASAP1-IT1, ASNSD1, ATF7, ATG2B, ATP1B4, ATP6V0A2, ATP6V0B, AVP, AVPR1B, BAP1,
BID, BLTP3B, BMP2K, BRD7, BTBD7, C2CD2L, CAPN11, CBLB, CCDC134, CCDC30, CCNH, CCR8, CDADC1, CDH8, CDKN2A-AS1, CEP135, CHD2, CHMP4A, CIRSR, CMKLR2, CNGB1, CNGB3, CNOT9, COPS8, CRYGA,
CSF2, CTSD, CUL3, CYB561D2, CYP2A7P1, CYP2U1, DBF4B, DDR1-DT, DDX18, DEPDC1, DFFA, DIAPH3, DLG2, DLGAP1, DNAH2, DNAJC8, DOC2B, DPF3, DRD2, DUSP3, EDA2R, EDAR, EDDM3A, EEF1E1, EIF5,
ELP6, EMC8, EMILIN2, ENOPH1, ENTPD2, ETV3, EXOSC2, F2RL3, FARS2, FGF16, FGF18, FGF3, FKBPL, FLCN, FLJ11292, FLT4, GAD2, GEMIN6, GINS4, GJA8, GNAT1, GON4L, GPR21, GPR4, GPR45,
GPX5, GRIN1, GRIN2A, GRIN2B, GYPE, GZMM, H4C7, HEATR3, HFE, HGC6.3, HK3, HOXB8, HS3ST3B1, HTR3B, HTR5A, HUNK, ICOS, IDH1, IL16, IL17A, IL21, INSL6, INSRR, JMJD6, JPH2,
KANK3, KCNAB1, KDM5A, KHDC4, KIAA0087, KIAA0894, KIAA1654, KIF25-AS1, KLHL29, KNOP1, KRT8, KRTAP5-9, L2HGDH, LCMT2, LINC01558, LLPH, LOC100287590, LOC100507164, LOC400084, LPAL2, LRP6, LRRC41, LY6G6E, MANF, MATN1,
MC3R, MED18, MKRN7P, MON2, MRPL41, MTMR8, MTNR1A, MTNR1B, MUSK, N4BP2L1, NCAPH2, NCKIPSD, NCR2, NOL10, NOP14-AS1, NOP16, NOP56, NOS1, NOVA2, NUP50, NUP54, OCLM, OPN1SW, OPRM1, OR11A1,
OR2B6, OR2F1, OR2H2, OR7E24, ORC2, ORC3, ORC6, OSM, OTOF, OVOL2, P2RX2, PACC1, PADI4, PAX7, PCDHA10, PCDHA2, PCDHGA8, PCSK7, PDE6G, PHAF1, PHF3, PIGL, PITPNB, PIWIL1, PLAAT2,
POLR2H, PPIG, PPP1R2C, PRDM5, PRDM9, PREX2, PRKAR2A, PRKCG, PRLH, PROS1, PSG11, PSMC3IP, PTTG3P, PVT1, QPCTL, RAD51, RAD54B, RASL12, RBM26, RBM5, RBM6, RENBP, RNF8, ROS1, RPL27,
RPL35A, RPLP0, RPN1, RPS10, RPS24, RPS2P45, RPS3A, RXYLT1, S100A13, SART3, SCIN, SCLY, SCN2B, SDC1, SEMA3D, SEMA3F, SF3B1, SFI1, SGCA, SLC49A3, SLC4A5, SLCO5A1, SOX2, SPAG11A, SPAM1,
SPANXC, SPG21, SPN, SRSF7, SS18L2, ST8SIA2, SUMO1, SUZ12P1, SYNGR4, TAFAZZIN, TBC1D8, TBL1Y, TBPL1, TBX6, TCP10L3, TDRD1, TEX28, TGFBRAP1, THNSL1, TIMM8A, TMA7, TMEM143, TMEM238L, TNNI3K, TNP1,
TOE1, TRAIP, TRAV8-3, TRBV10-2, TRMO, TRPM8, TTC19, TUB, UBE3C, UBOX5, VWA7, WDR55, WFDC8, XRCC6, ZC3H7A, ZFR2, ZNF174, ZNF276, ZNF335, ZNF460, ZNF669, ZNF839, ZNRF4, ZSCAN12, ZW10

Set: CHUK knockdown 96h HEPG2
